Organism: Homo sapiens
Source: Enrichr library LINCS L1000 Chem Pert
Set type: genes differentially expressed after treatment with a drug or compound
Resource: https://clue.io/

Up-regulated or higher (57):
GULP1, SLC38A1, TMC5, SPRED2, SPRY1, HMGA1, HERPUD1, SQLE, IDI1, GCNT3, XIST, EPS8, GNPDA1, REEP1, EFR3A, CCND1, FOXJ3, SPRY2, RRAGC, SPON1, TXNRD1, IRS2, TCTA, SOX9, LDLR,
RAB4A, CD55, GPRC5C, NR4A2, NFAT5, SELENOP, SYNE3, FOSL1, CTSL, SQSTM1, NT5E, MUC5B, HOXB2, TCF7L2, ITGB5, CALML4, ETV5, HBD, NPC1, TSPAN1, GDF15, DUSP4, CLGN, CDCP1, DUSP5,
HMGA2, GLRX, BHLHE41, HMGCS1, PDP1, RRAGD, ARHGAP29

Down-regulated or lower (93):
- CD24 (CD24 molecule)
- CADM1 (cell adhesion molecule 1)
- IGFBP2 (insulin like growth factor binding protein 2)
- PMEPA1 (prostate transmembrane protein, androgen induced 1)
- CCDC92 (coiled-coil domain containing 92)
- ACKR3 (atypical chemokine receptor 3)
- NEDD9 (neural precursor cell expressed, developmentally down-regulated 9)
- BTG1 (BTG anti-proliferation factor 1)
- AOPEP (aminopeptidase O (putative))
- CFLAR (CASP8 and FADD like apoptosis regulator)
- SLC2A5 (solute carrier family 2 member 5)
- PBX1 (PBX homeobox 1)
- TAGLN2 (transgelin 2)
- CREB1 (cAMP responsive element binding protein 1)
- TNS1 (tensin 1)
- IGF1R (insulin like growth factor 1 receptor)
- NFKBIA (NFKB inhibitor alpha)
- DHRS2 (dehydrogenase/reductase 2)
- EFEMP1 (EGF-like fibulin extracellular matrix protein 1)
- VDAC1 (voltage dependent anion channel 1)
- LCP1 (lymphocyte cytosolic protein 1)
- EMP2 (epithelial membrane protein 2)
- HILPDA (hypoxia inducible lipid droplet associated)
- GGH (gamma-glutamyl hydrolase)
- TPD52 (tumor protein D52)
- CA12 (carbonic anhydrase 12)
- SAMSN1 (SAM domain, SH3 domain and nuclear localization signals 1)
- GPM6B (glycoprotein M6B)
- TUBA4A (tubulin alpha 4a)
- CBR3 (carbonyl reductase 3)
- HSPA2 (heat shock protein family A (Hsp70) member 2)
- GPI (glucose-6-phosphate isomerase)
- MYL9 (myosin light chain 9)
- ID3 (inhibitor of DNA binding 3)
- BNIP3L (BCL2 interacting protein 3 like)
- SOX4 (SRY-box transcription factor 4)
- SPINK1 (serine peptidase inhibitor Kazal type 1)
- TACSTD2 (tumor associated calcium signal transducer 2)
- TNC (tenascin C)
- MRPS16 (mitochondrial ribosomal protein S16)
- CSF2RB (colony stimulating factor 2 receptor subunit beta)
- HOMER2 (homer scaffold protein 2)
- COL5A1 (collagen type V alpha 1 chain)
- ID1 (inhibitor of DNA binding 1)
- TUSC3 (tumor suppressor candidate 3)
- PDIA3 (protein disulfide isomerase family A member 3)
- ID2 (inhibitor of DNA binding 2)
- CX3CL1 (C-X3-C motif chemokine ligand 1)
- NTRK2 (neurotrophic receptor tyrosine kinase 2)
- ACTG2 (actin gamma 2, smooth muscle)
- PRSS23 (serine protease 23)
- FKBP11 (FKBP prolyl isomerase 11)
- FABP5 (fatty acid binding protein 5)
- ROBO1 (roundabout guidance receptor 1)
- BNIP3 (BCL2 interacting protein 3)
- CXCL11 (C-X-C motif chemokine ligand 11)
- GADD45B (growth arrest and DNA damage inducible beta)
- EDN1 (endothelin 1)
- IGFBP5 (insulin like growth factor binding protein 5)
- VCAM1 (vascular cell adhesion molecule 1)
- GBP1 (guanylate binding protein 1)
- PLOD2 (procollagen-lysine,2-oxoglutarate 5-dioxygenase 2)
- KIF20A (kinesin family member 20A)
- PLSCR3 (phospholipid scramblase 3)
- FKBP5 (FKBP prolyl isomerase 5)
- PGK1 (phosphoglycerate kinase 1)
- PPP1R3C (protein phosphatase 1 regulatory subunit 3C)
- LGMN (legumain)
- CD38 (CD38 molecule)
- CCNA2 (cyclin A2)
- FKBP3 (FKBP prolyl isomerase 3)
- P4HA1 (prolyl 4-hydroxylase subunit alpha 1)
- TPM1 (tropomyosin 1)
- IGFBP3 (insulin like growth factor binding protein 3)
- CDV3 (CDV3 homolog)
- LUM (lumican)
- CLIC3 (CLIC family member 3)
- SEMA3C (semaphorin 3C)
- FBLN5 (fibulin 5)
- ENO1 (enolase 1)
- AK4 (adenylate kinase 4)
- IL32 (interleukin 32)
- PCP4 (Purkinje cell protein 4)
- CXCL12 (C-X-C motif chemokine ligand 12)
- CDH1 (cadherin 1)
- PLP1 (proteolipid protein 1)
- SPAG4 (sperm associated antigen 4)
- BHLHE40 (basic helix-loop-helix family member e40)
- FAM162A (family with sequence similarity 162 member A)
- BIRC3 (baculoviral IAP repeat containing 3)
- SERPINE1 (serpin family E member 1)
- SELENOW (selenoprotein W)
- ALDOC (aldolase, fructose-bisphosphate C)

Gene set: LJP007 HA1E 24H-AT7867-10
